# CPC004 VCAP 6H-amg 9810-10.0

Organism: Homo sapiens
Source: Enrichr library LINCS L1000 Chem Pert
Set type: genes differentially expressed after treatment with a drug or compound
Resource: https://clue.io/

Up-regulated or higher (32):
ARID4B C2 CALD1 COCH CSTF2T DICER1 DNAAF2 DTNA ECD ENTREP3 GABRA6 GRIK1 GZMK HAVCR1 IGF1R IL16 ITGBL1 MAP2K2 MEIS3P1 MTMR7 NBR1 NCR3 PPFIBP2 RENBP RGS10
SNHG20 TAF4 TALDO1 TANC2 TCP10L3 ULK2 ZBTB3

Down-regulated or lower (29):
ABL1, ADSL, ANXA2P2, APOC4, ARHGAP28, ASAP3, ASGR2, BATF, C14orf93, CA12, CASP10, CBFA2T2, CCL18, CFAP45, CHRDL1, CLCN7, CRISP1, DENR, DLGAP4, DSG2, ELAVL4, EP400, EZH2, GNB5, HSPA13,
KCNK1, NAXD, NOTCH1, SGCB
